Organism: Homo sapiens
Source: Harmonizome dataset DeepCoverMOA Drug Mechanisms of Action
Set type: drug perturbation
Association: gene-small molecule associations by differential expression of gene following small molecule perturbation
Measurement: protein expression by mass spectrometry

High expression (99):
- TSPAN3 (tetraspanin 3)
- PALM3 (paralemmin 3)
- FBXO33 (F-box protein 33)
- ZNF808 (zinc finger protein 808)
- RUFY3 (RUN and FYVE domain containing 3)
- SCNN1A (sodium channel epithelial 1 subunit alpha)
- SLC10A4 (solute carrier family 10 member 4)
- INAVA (innate immunity activator)
- FOXP4 (forkhead box P4)
- MEX3C (mex-3 RNA binding family member C)
- DHRS2 (dehydrogenase/reductase 2)
- FGB (fibrinogen beta chain)
- IFI30 (IFI30 lysosomal thiol reductase)
- RPLP1 (ribosomal protein lateral stalk subunit P1)
- TNKS2 (tankyrase 2)
- MOSPD3 (motile sperm domain containing 3)
- RFXAP (regulatory factor X associated protein)
- ZNF280B (zinc finger protein 280B)
- CD82 (CD82 molecule)
- SASH1 (SAM and SH3 domain containing 1)
- ABCA3 (ATP binding cassette subfamily A member 3)
- CMC4 (C-X9-C motif containing 4)
- CD63 (CD63 molecule)
- AKIRIN2 (akirin 2)
- TTN (titin)
- SPRED1 (sprouty related EVH1 domain containing 1)
- ARSK (arylsulfatase family member K)
- CACNA1E (calcium voltage-gated channel subunit alpha1 E)
- RNF111 (ring finger protein 111)
- MYO18B (myosin XVIIIB)
- ATP23 (ATP23 metallopeptidase and ATP synthase assembly factor homolog)
- TOR1AIP2 (torsin 1A interacting protein 2)
- BCORL1 (BCL6 corepressor like 1)
- UBE2G2 (ubiquitin conjugating enzyme E2 G2)
- ZNF555 (zinc finger protein 555)
- CNTLN (centlein)
- FDFT1 (farnesyl-diphosphate farnesyltransferase 1)
- ZSCAN32 (zinc finger and SCAN domain containing 32)
- SCAND3 (SCAN domain containing 3)
- TMEM102 (transmembrane protein 102)
- RPE (ribulose-5-phosphate-3-epimerase)
- TRIM29 (tripartite motif containing 29)
- BLOC1S2 (biogenesis of lysosomal organelles complex 1 subunit 2)
- IRAK2 (interleukin 1 receptor associated kinase 2)
- TTLL4 (tubulin tyrosine ligase like 4)
- ESAM (endothelial cell adhesion molecule)
- WHR1 (winged helix repair factor 1)
- PAFAH1B2 (platelet activating factor acetylhydrolase 1b catalytic subunit 2)
- GAS2L1 (growth arrest specific 2 like 1)
- FANCL (FA complementation group L)
- JPT1 (Jupiter microtubule associated homolog 1)
- TENT5A (terminal nucleotidyltransferase 5A)
- ONECUT2 (one cut homeobox 2)
- KMT2E (lysine methyltransferase 2E (inactive))
- ATXN7L3 (ataxin 7 like 3)
- FAM117B (family with sequence similarity 117 member B)
- ANKRD2 (ankyrin repeat domain 2)
- KIAA0513 (KIAA0513)
- ID1 (inhibitor of DNA binding 1)
- LMO4 (LIM domain only 4)
- LTN1 (listerin E3 ubiquitin protein ligase 1)
- NABP1 (nucleic acid binding protein 1)
- HEMK2 (HemK methyltransferase 2, ETF1 glutamine and histone H4 lysine)
- RNF220 (ring finger protein 220)
- ZNF3 (zinc finger protein 3)
- ENPP5 (ectonucleotide pyrophosphatase/phosphodiesterase family member 5)
- VAMP8 (vesicle associated membrane protein 8)
- TAF1L (TATA-box binding protein associated factor 1 like)
- REEP1 (receptor accessory protein 1)
- DNAAF2 (dynein axonemal assembly factor 2)
- SUCO (SUN domain containing ossification factor)
- CBY1 (chibby 1, beta catenin antagonist)
- SPC24 (SPC24 component of NDC80 kinetochore complex)
- ARHGEF4 (Rho guanine nucleotide exchange factor 4)
- BCL9 (BCL9 transcription coactivator)
- EED (embryonic ectoderm development)
- WARS2 (tryptophanyl tRNA synthetase 2, mitochondrial)
- NCOR1 (nuclear receptor corepressor 1)
- FADS1 (fatty acid desaturase 1)
- CCNF (cyclin F)
- S100A2 (S100 calcium binding protein A2)
- PSRC1 (proline and serine rich coiled-coil 1)
- PITX1 (paired like homeodomain 1)
- BLOC1S5 (biogenesis of lysosomal organelles complex 1 subunit 5)
- CABLES2 (Cdk5 and Abl enzyme substrate 2)
- CLN8 (CLN8 transmembrane ER and ERGIC protein)
- KMT5A (lysine methyltransferase 5A)
- TOMM40L (translocase of outer mitochondrial membrane 40 like)
- FAM124A (family with sequence similarity 124 member A)
- ARHGEF40 (Rho guanine nucleotide exchange factor 40)
- KMT2B (lysine methyltransferase 2B)
- MACIR (macrophage immunometabolism regulator)
- SLC5A3 (solute carrier family 5 member 3)
- TPCN1 (two pore segment channel 1)
- MSL3 (MSL complex subunit 3)
- NBR1 (NBR1 autophagy cargo receptor)
- ISCA2 (iron-sulfur cluster assembly 2)
- KLF16 (KLF transcription factor 16)
- CHCHD4 (coiled-coil-helix-coiled-coil-helix domain containing 4)

Low expression (99):
- RGN (regucalcin)
- PKHD1 (PKHD1 ciliary IPT domain containing fibrocystin/polyductin)
- ZNF91 (zinc finger protein 91)
- KLHL27 (kelch like family member 27)
- EVA1C (eva-1 homolog C)
- BTBD3 (BTB domain containing 3)
- SGSH (N-sulfoglucosamine sulfohydrolase)
- MCOLN1 (mucolipin TRP cation channel 1)
- PIP (prolactin induced protein)
- FBXO41 (F-box protein 41)
- NAAA (N-acylethanolamine acid amidase)
- NR4A2 (nuclear receptor subfamily 4 group A member 2)
- RNF130 (ring finger protein 130)
- PPP1R26 (protein phosphatase 1 regulatory subunit 26)
- NTN1 (netrin 1)
- ARHGAP22 (Rho GTPase activating protein 22)
- RHOQ (ras homolog family member Q)
- NEIL1 (nei like DNA glycosylase 1)
- TMEM231 (transmembrane protein 231)
- MYH15 (myosin heavy chain 15)
- ZNF483 (zinc finger protein 483)
- GGT1 (gamma-glutamyltransferase 1)
- ZNF107 (zinc finger protein 107)
- CHKB (choline kinase beta)
- NRP1 (neuropilin 1)
- MISO1 (mitochondrial inner membrane subdomain organizer 1)
- BAIAP3 (BAI1 associated protein 3)
- ATPSCKMT (ATP synthase c subunit lysine N-methyltransferase)
- RASA4 (RAS p21 protein activator 4)
- RAB30 (RAB30, member RAS oncogene family)
- NRXN3 (neurexin 3)
- CPN1 (carboxypeptidase N subunit 1)
- OSBPL7 (oxysterol binding protein like 7)
- STK16 (serine/threonine kinase 16)
- TMBIM6 (transmembrane BAX inhibitor motif containing 6)
- FBXO44 (F-box protein 44)
- CLIC3 (CLIC family member 3)
- CDK18 (cyclin dependent kinase 18)
- LYPLA2 (lysophospholipase 2)
- ZFP36 (ZFP36 zinc finger CCCH-type)
- GPATCH2L (G-patch domain containing 2 like)
- IGFBP3 (insulin like growth factor binding protein 3)
- ASAH1 (N-acylsphingosine amidohydrolase 1)
- UBE2E2 (ubiquitin conjugating enzyme E2 E2)
- HMGCR (3-hydroxy-3-methylglutaryl-CoA reductase)
- PPT1 (palmitoyl-protein thioesterase 1)
- FGFBP1 (fibroblast growth factor binding protein 1)
- MON1A (MON1 vesicular trafficking associated A)
- VSNL1 (visinin like 1)
- WASF3 (WASP family member 3)
- B4GALNT1 (beta-1,4-N-acetyl-galactosaminyltransferase 1)
- PRR5 (proline rich 5)
- ALDH1A1 (aldehyde dehydrogenase 1 family member A1)
- KMT2C (lysine methyltransferase 2C)
- AMOT (angiomotin)
- EEIG1 (estrogen-induced osteoclastogenesis regulator 1)
- SLC38A7 (solute carrier family 38 member 7)
- ACTN4 (actinin alpha 4)
- RNF19A (ring finger protein 19A, RBR E3 ubiquitin protein ligase)
- TMEM222 (transmembrane protein 222)
- VCF1 (VCP nuclear cofactor family member 1)
- BAIAP2 (BAR/IMD domain containing adaptor protein 2)
- ZNF594 (zinc finger protein 594)
- MORC4 (MORC family CW-type zinc finger 4)
- CDX2 (caudal type homeobox 2)
- ADAM19 (ADAM metallopeptidase domain 19)
- RNF146 (ring finger protein 146)
- ICAM5 (intercellular adhesion molecule 5)
- RBPJL (recombination signal binding protein for immunoglobulin kappa J region like)
- ZDHHC3 (zDHHC palmitoyltransferase 3)
- PLEKHG5 (pleckstrin homology and RhoGEF domain containing G5)
- POLR3K (RNA polymerase III subunit K)
- KDM8 (lysine demethylase 8 (putative))
- ITGB1 (integrin subunit beta 1)
- SLC12A8 (solute carrier family 12 member 8)
- DYNLT3 (dynein light chain Tctex-type 3)
- SMPD1 (sphingomyelin phosphodiesterase 1)
- HNF4A (hepatocyte nuclear factor 4 alpha)
- JRK (Jrk helix-turn-helix protein)
- ASB13 (ankyrin repeat and SOCS box containing 13)
- NOL12 (nucleolar protein 12)
- ZC4H2 (zinc finger C4H2-type containing)
- ZNF451 (zinc finger protein 451)
- FBXL6 (F-box and leucine rich repeat protein 6)
- NIPSNAP3A (nipsnap homolog 3A)
- LIPA (lipase A, lysosomal acid type)
- RETREG1 (reticulophagy regulator 1)
- NOVA1 (NOVA alternative splicing regulator 1)
- ANTKMT (adenine nucleotide translocase lysine methyltransferase)
- QTMAN (queuosine-tRNA mannosyltransferase)
- RNF170 (ring finger protein 170)
- TPM1 (tropomyosin 1)
- RSAD1 (radical S-adenosyl methionine domain containing 1)
- PRRX2 (paired related homeobox 2)
- SERPINE2 (serpin family E member 2)
- B4GALT7 (beta-1,4-galactosyltransferase 7)
- TMEM120B (transmembrane protein 120B)
- TMEM64 (transmembrane protein 64)
- STYX (serine/threonine/tyrosine interacting protein)

Gene set: VTP-27999
Link: https://pubchem.ncbi.nlm.nih.gov/compound/16126898
